# ADRA2A knockdown 96h MCF7

Organism: Homo sapiens
Source: Enrichr library L1000 Kinase and GPCR Perturbations
Set type: genes differentially expressed after knockdown, knockout, mutation or overexpression of the named gene
Resource: https://clue.io/

Up-regulated or higher (300):
ATXN7L1, BPY2, KCNQ1DN, PADI2, SLC25A38, OR7C2, AGPAT4, NPFFR1, DNAJC12, CCDC9, PITX3, VPS9D1, NFKBIE, ACP1, HTR1A, SGSM3, TRMT13, DDX49, UAP1, PCDHA5, INSIG1, POM121L2, SIK1, FCGR1A, MAU2,
CASP10, ASCL3, LOC100507424, RPS21, VPS11, MIA, CD84, P2RY4, FOSL2, LRIT1, PDHX, SLC50A1, APPL2, GGTLC2, ZER1, NT5M, IZUMO4, EOGT, NEU3, ADRA1D, FOXD3, HTATSF1, ARSF, GGCX, APOO,
RPL23, PNMT, PEX2, ZMAT5, CASP8, DTX2, PLEKHG3, BBS10, SLC7A4, RPF1, CTAG2, SLC35A5, MGAT4B, ASAH1, B9D2, OR2F1, CST8, SLC1A4, PRY, PGK2, RPS3A, RAB22A, CARD10, BTNL3, TTLL7,
RASA3, SLC13A1, SMIM14, TEX11, SLC24A2, GJD2, SLC26A1, ADAP2, COPS2, ACACB, ECEL1, TNXB, LMX1B, DNM2, TREH, ZNF224, WDR25, GATA1, HGH1, LOC100130741, PDGFB, ZNF780B, PLEKHA8P1, LGALS13, C2CD2,
KIR2DL3, AANAT, CCDC70, SEPTIN6, THAP3, MOCOS, RASGRP2, RXYLT1, AIPL1, FAM86C1P, FNDC4, USP29, ZNF451, ZNF205-AS1, NXPH3, GCHFR, PRPS1L1, GNAI1, LCN1, SOCS7, PTGER1, ZC3H7B, PPP1R13L, ZNF500, RAP1GAP2,
BAG2, ACTL7A, RPL7, MEF2D, CLDN14, GFRA2, CCDC90B, HAP1, CYCS, BAIAP3, NIT2, XPNPEP3, CAMK1G, HOXB9, IGFALS, MRTFA, DLK2, CRYZ, AQP1, TPPP, TRAV8-3, PPY2P, LOC155060, BMP6, SLC6A7,
IBA57, IL17RC, H2AC18, ZNF35, LENEP, ACE2, MAML3, ADM2, VNN3P, ESRRG, UNC50, MARCHF5, TRMT2A, EPM2A, MUC1, ZNF839, NPR1, CHD1L, SCARB1, FNDC11, SUGP1, HCG9, AGFG1, MTG1, P2RX6,
GPKOW, TOMM22, GNRH2, SIM2, RUNX2, KIR3DS1, HOXA3, CRTC1, ENTPD6, CCL25, MICALL2, IGLL1, SYNGR1, ALG13, NAA11, ZBTB7B, HBBP1, NRXN1, KRT17, NOP16, KCNJ9, GRM2, H4C7, CGREF1, EIF3M,
MTHFR, ZXDC, SETD6, HR44, CFAP74, CCZ1, HOXD9, MRNIP, MT4, GOT1, PRKCZ, ERICH1, PDLIM4, TYRO3, NIPSNAP3B, CER1, CCNA1, EIF2B5, NPY2R, NOS1, LOC100131532, RTCA, MACF1, GSTM5, NDOR1,
PAQR6, SLC38A1, DYNLT3, TLE6, DGUOK, KCNQ4, RREB1, RPS6KA6, AGTR1, MRPL40, GRIN2B, CMA1, CRYBB3, DCAF4, ALX3, KLHL35, PRKCG, ZIM2, VGLL3, BBS9, MARF1, SP4, LOC100506168, TIAM2, WDR44,
GRIN1, FFAR3, KCNH1, KCNA3, SLC38A12, CDKL5, ELL, H2AP, DCLK2, CEP164, STK38, ACTL7B, SLC25A17, HOXA5, ZNF335, N4BP2L2-IT2, NCAM2, APEX2, IQCK, TSHZ2, RBP4, VPREB1, MAP3K10, BICRAL, GUCY2F,
TNFRSF14, ZNF721, RRP8, AOX1, RHOBTB2, STN1, FOXD2, EPB41L4A-DT, UTP14A, C8ORF60, GUCA1A, VPS53, CA5BP1, LPIN1, DUSP21, SLC6A11, GNG10, RFX1, ADAM28, G6PC2, FDFT1, BCORL1, KRT19P2, HOXA6, FGF21

Down-regulated or lower (300):
MAGT1, RAC1, TAAR2, MAGEB1, LOC100131510, IFNA4, GSN-AS1, UTY, FIP1L1, MBL2, KLF11, HERC3, AMPD3, CTAGE11P, NIN, LRRFIP2, DRG1, CEP85, FGF5, H2BC12, ASH1L, PDE1C, PPP2R5A, MTNAP1, SLC25A40,
GPR135, MYLK3, PRSS1, DMC1, HPR, GNL3LP1, ATG9A, RAD54B, TRIM9, LOC441601, CYTH3, TUBA8, ATF6B, KIF22, ADAM5, EMILIN2, CNN2, AP3B1, ABO, ZNF197, PRDM5, HDGFL3, STAT5B, OXA1L, C13ORF41,
ZBTB33, MED16, CRYBB2P1, CPS1-IT1, RPL13, LRRTM2, C8A, LCMT2, CEMIP2, BMP2K, INTS15, F10, OXSR1, IFNA14, TRMT9B, KCNE1, THRB, C1orf116, MCF2, STEAP4, SCG5, IL3, SLC18A3, IGSF9B, SETD5,
KLC2, R3HCC1, ASCL1, IFT46, PDXDC1, ACVRL1, CENPB, SIRPG, KMT2D, PCDHGA11, CYP20A1, WDR33, CXADR, SLC25A30, PLSCR1, RFX3, SRGAP3, MAGEB4, NSUN7, LINC00574, USP49, CRYBA1, APEX1, CCL24, TMEM109,
CCNE2, TUBGCP5, SMIM2, KPNA3, ALDOAP2, MASP2, SNRNP27, SMR3A, GAD2, MYRF, IFNA10, SNRNP40, NCOR1, SUPT6H, FBXO40, CANT1, PSME3IP1, LBR, CISD1, BAIAP2L2, RBM6, CARS1, TMLHE, CSK, MRPS2,
SAFB, GNL1, PNN, SNU13, NOX3, EFS, CDK5R1, SHMT2, SIGLEC5, UTP3, USP39, ZMYM4, KLF6, LHX5, GPATCH2L, CRISP1, REM1, CDKN2B, ZNF41, P2RX3, CDH8, ME2, TTTY14, LOC79999, CHMP4A,
SMARCAL1, LRRC41, AP1S1, DHX9, MKS1, ARMCX2, TWF2, TRPC3, ADGRA2, GABRA6, CCDC28B, OR6A2, TFF1, MCM3AP, EPPIN, TPI1, MYO3A, CNOT2, FHL3, ETV2, ADRA1A, MOSPD2, FBL, TOGARAM1, STK25,
ULK4, ARHGEF26, PHF21A, PRO2012, SETD4, ANKRD34C, COLEC10, RPIA, CAPN10, ALDOC, CNTN1, DOCK6, GALR2, SPACA1, TNFRSF11A, IFNA7, SCUBE3, SGCB, TMED10, ADI1, MAP4K2, STUB1, NYNRIN, NECTIN3, F2RL3,
NOP14-AS1, ASIC4, MORC3, ANKRD53, SORBS3, ARPIN, PGRMC1, EIF4G1, DYRK1A, HNRNPUL2, SIT1, PHLPP1, ISCA1, DIAPH2-AS1, CCNB1IP1, FOXE3, LINC00260, MMP16, MROH9, MAGEB3, CUL3, NUP205, KCNA4, DNM1, GAPDH,
MAP4K5, TNP2, CTNNAL1, MAP7D3, NUFIP1, S100G, UBA1, SRD5A1, GABPA, CYP2C9, TLE1, GP6, RNF41, CADM4, AFF2, SRSF5, PTGS2, NPAT, FSHB, SHPK, PPP1R16B, HACD3, SCAF8, FABP2, SEMA3C,
EPHA3, UGDH, ZBTB14, TMED1, PARP2, HIC1, RPS10, AQP9, GDF3, MPP3, FANCG, SARDH, B3GNT3, PRKCD, GABRA4, ARHGEF2, LRRC75B, CYP2B6, MLEC, KRTAP2-4, SCIN, ASIC1, AMBRA1, OR5I1, GLP1R,
MAP3K3, AKAP13, SOS2, GRWD1, BMP15, ABHD14A, UBE2D1, COL4A3, PDE9A, HYDIN, DEFB126, ELAC1, WDR4, CCAR2, TIPRL, MEG3, TSPY1, TLK2, KRTAP4-7, OPRM1, DCTN5, ARID3B, C8B, HS3ST3B1, OPN1SW
